Organism: Rattus norvegicus
Source: Enrichr library Drug Perturbations from GEO
Set type: genes differentially expressed after treatment with a drug or compound
Resource: http://www.ncbi.nlm.nih.gov/geo/

Up-regulated or higher (308):
Rps21, Dctn2, Dele1, Mrpl18, Pip4p1, Washc3, Rpl32, Ndufs7, Tram1, Rxrg, Serbp1, Tusc3, Tpi1, Rpl21, Psmc1, Zfp428, Rpl37, Zfp330, Atosa, Maged1, Hnrnpl, Ndn, Ube4b, Fto, Gpc3,
Ppa1, Aldoc, Tmem140, Rps29, Snrpd2l, Sgsm3, Ap2s1, Eef1a2, Ucp2, Ndufaf5, Atf6b, Svil, Ndufa1, Nap1l4, Thoc7, Hbb-b1, Rab21, Timm17b, Aprt, Rpl18, Timm8b, Tnip1, Col1a2, Sesn1, Ndufb5,
Arhgap36, Sumo2, Gnai2, Fshb, Hcfc1r1, Psmb8, Rabac1, Gnb1, Fez1, Arf5, Cct2, Aars1, Snx25, Mrps7, Rgs9, Abhd4, Nefl, Mterf1, Rpp14, Tmem50a, Bmyc, Ndufb7, Cdc37, Rpl23a, Pde10a,
Epcam, Dhrsx, Degs1, Fbl, Oaz1, Krtcap2, Mrps18a, Uqcrb, Basp1, Cox8a, Vps11, Rpl18a, Cttnbp2nl, Penk, Cxadrl1, Ube2e3, Commd4, Cdipt, Hbp1, Gpi, Map2k2, Xpnpep1, Eif5a, Gng10, Ubb,
Thbs4, Per1, Eef1d, Hmgn1, Ptprn, Avp, Sod1, Ndrg2, Irf1, Atox1, Pomgnt1, Sod2, Fbxo7, Insig2, Ap1m1, Dynlt1, Atp6v0e1, Plvap, Psmb6, Fbxl5, Atp6v1f, Mknk2, Chpf, Smim14, Uimc1,
Cstb, Irf3, H2bc8, Mtch1, Fbxw4, Sh3bgr, Aplp1, Trim8, Rpl35a, Rnh1, Rnaset2, Ndel1, Fkbp5, Emp3, Trappc1, Prdx1, Ddit4, Ndufb8, Cfb, Sarnp, Mob4, Zer1, Lamp1, Psme1, Rpl13,
Tspan31, Rpl23, Ssr4, Drg1, Ftl1, Rpl39, Psmc4, Mfge8, Camta2, Vcp, Atp5f1d, Trappc4, Cpt2, Pigx, Gpx3, Rgs7, Camk2n1, Rpsa, Polr1d, Sharpin, Ywhaz, Ostc, Cartpt, Stmn3, Sdhc,
Akr1b1, Puf60, Atp5po, Zcchc12, Aldh1a1, Cct7, Cd63, Prkar1a, Fuca1, Smad4, B2m, Itfg1, Mpv17l2, Epb41l4a, Ndufab1, Txndc15, Rab24, Pbx3, Ctbp1, Psmb1, Tesc, Actr10, Ccng1, Pcolce, Emc2,
Rpl41, Mvb12a, Cbx3, Scn3b, Nme1, Exosc7, Dtx2, Rps14, Clta, Psmb5, Abcd3, Cfap36, Capns1, Yeats4, Sumo1, Tmed4, Rplp1, Btg1, Sparcl1, Cuta, Calr, Wdr54, Scand1, Ywhae, Rcn3,
Tmem208, Atp6v1b2, Ndufb2, Igsf1, Emc10, Pcsk1n, Resp18, Cct6a, Cst3, Emc6, Rpl7a, Anapc11, Rtn1, Anxa4, Tm2d3, Psmb4, Dmac2, Rps9, Chmp2b, Atp5pf, Mrps12, RT1-Db1, Rps8, Cfl1, Ttc13,
Mmadhc, Xbp1, Nqo1, Pdcd5, Pnrc1, Pcp4, Rpl19, Napa, Rps10, RT1-Da, Ndufa10, Sorbs2, Bex3, Rnasek, Avpi1, Itm2c, Pcnp, Psmb10, Srp19, Dcp1b, Pdia6, Flcn, Pfkp, Tmem256, Dlk1,
Tf, Cdhr1, Ndufaf6, Tmem248, Abhd8, Stub1, Prdx2, Nfkbia, Atp5mc2, Snrpn, Eef1a1, Map1lc3b, Wdr83os, Fkbp1a, Babam1, Slc1a3, Ndufv2, Uba5, Chn1, Pomc, Prkra, Zfp358, Ascl1, Nrgn, Gpha2,
Gsto1, Atp1b1, Timp1, Tmem134, Chchd1, Ythdc1, Nmu, Morf4l2

Down-regulated or lower (292):
Ndufs5, Actr2, Sv2b, Serp1, Gnai3, Rpl10, Plat, Dnpep, Sec11c, Dag1, Rpl30, Sstr2, Fus, Cd24, Coq10b, Ctnna1, Tob1, Ywhaq, Rpl13a, Uqcrh, Ctsl, Gdi2, Reps1, Stmn1, Hspd1,
Actb, Eif1b, Rexo2, Cdk9, Ccdc80, Anxa11, Arhgap17, Ech1, Mid1ip1, Crip2, Sec24b, Wtap, Hsbp1, Gap43, Fth1, Rps6, Scg5, Creld2, Tm9sf2, Hmgcs1, Six6, Arpc2, Ube3c, Wfdc1, Atp5mc1,
Ube2g1, Commd9, Herpud1, Dcn, Fam8a1, Ptp4a1, Psmd11, Scfd1, Gapdh, Rasd1, Tuba1b, Tubb4b, Polr2d, Pxylp1, Pfdn5, Tspyl4, Ptp4a3, Vta1, Atp5mg, Eif4h, Acat2, Rpl26, Hbb-b1, Rpl3, Rgs2,
Tax1bp1, Zfand6, Pitx1, Mnat1, Mfng, H2AFX, Hnrnpf, Psma6, Arpc5, Vdac3, Rraga, Mrpl13, Rpl35, Rcn1, Sirpa, Btg2, Junb, Aldoa, Spock2, Bnip3, Prnp, Hspa5, Atp6v0c, Epb41, H2az1,
Rtn4, Tubb2a, Pou1f1, Tshb, Rps26, Pcna, Rpl7, Cnbp, Pigp, Rps23, Tmed2, Rack1, Mgat4b, Mrpl52, Nmb, St13, Arc, Rps3a, Rpl4, Chd4, Rps7, Tacc1, Lmo4, Pam, Hmgcr,
Vkorc1, Mt1a, Egr1, Gskip, HBA1, Pdia3, Fundc2, Eef2, Eif4a2, Glo1, Psmc2, Dynlrb1, Rtcb, Plaat3, Tecr, Krt8, Dnaja1, Gstm5, Fdft1, Rab3d, Cmtm8, Dynll1, Bag3, Srp14, Tmem147,
Rpl29, Thnsl2, Slain2, Emd, Hnrnpu, Mgp, Cdc42, Ift20, Fam3c, P4hb, Inpp5a, Rps17, Gpx4, Dap, Scaf8, Rpl36al1, Pcsk2, Rpl24, Mdh2, Bex2, Ctsb, Zfp61, Tceal9, Ahctf1, Selenof,
Sec62, Rpl10a, Emc3, Ca2, Fahd1, Fkbp3, Fam98a, Eif3d, Ndufa6, Usp14, Rpl9, Ier2, Hsp90b1, Hif1a, Dapl1, Sdf4, Ifi27, Rps12, Ppib, Selenow, Msmo1, Psma7, Serpinb9, Fermt2, Olfm1,
Atp5me, Rpl8, Tuba1a, Urod, Snurf, Gstp1, Rps3, Ddx5, Btf3, Hdlbp, Fos, Atp6v1g1, Mdh1, Ifi44, Tac1, Spint2, Pttg1ip, Syt1, Map2k3, Txnip, Cox6a1, Tuba4a, Srsf5, Ndufaf3, Ythdf1,
Igf2, Cd164, Slc25a4, Vdac2, Taldo1, Mthfd1, Gpc4, Pnp, Polr2i, Rpl14, Eif1, Schip1, Scoc, Clu, Pdhb, Atp5f1b, Efnb3, Cxxc5, Fam32a, Rpl17, Smyd2, Hnrnpa3, Mx2, Sqle, S100b,
Epb41l3, Zfp598, Ppp2ca, Kdelr1, Rps25, Rps4x, Slc25a3, Ranbp3, Tpt1, Dusp1, Rpn1, Rpl6, Ndfip1, Gabarap, Park7, Bnip3l, Chgb, Ndufa11, Ociad1, Ica1, Paip2, Sdhb, Thumpd1, Fxyd6, Scg3,
Rps18, Stk39, Abr, Psmb2, Tesk1, Prl, App, Amhr2, Nme2, Prdx6, Ptgds, Alcam, Rps27a, Scd, Rps20, Ly6e, Glrx

Gene set: 2,3,7,8-tetrachlorodibenzo-p-dioxin 10852289 rat GSE48100 sample 3112
Study: GSE48100
